# Busulfan_SW 900

Organism: Homo sapiens
Source: Harmonizome dataset Tahoe Therapeutics Tahoe 100M Perturbation Atlas
Set type: drug perturbation
Association: gene-drug perturbation associations by differential expression of gene following drug perturbation
Measurement: gene expression by RNA-seq

Busulfan perturbation in SW 900 cell line (Tahoe Therapeutics)

Increased expression (100):
ZSWIM6 GBE1 INTS6 CXCL8 HIVEP2 CRIM1 SEMA4A FAT1 FAM13A LRBA SLC2A3 SUCO PLOD2 ANKRD28 RFX2 ATF6 LRRC23 MMAB HOMER1 SIRT1 GLS2 FOSB HELZ ABL2 RUNX1
SOD2 NALF1 COG5 GPHN GPRC5A BIRC3 FGF18 ARIH1 FHIP1A PGM3 RCOR1 SPTAN1 MCTP1 NFKB1 POU2F2 TUFT1 FERMT2 ESYT2 CPEB2 UBA6 SCFD1 ATF3 SFPQ ABLIM1 HILPDA
CAPZA2 HERC4 PPP1R15B IFRD1 UBAP2 PIK3R3 ZCCHC7 RNF145 ELOVL5 RYBP UAP1 GMDS DNAJC3 ABTB2 TAF4B TRA2A EPB41L5 ARRDC3 QKI GPATCH2L YWHAG ERO1B NR4A3 SGMS2 NFATC2
NEBL ZNF451 PABPC1 NBAS NAA35 REV3L HERPUD1 KDM3B LARP1B TIPARP DNAJA1 ZC3H12C SPDYA PEAK1 DTNA TNFAIP3 FAM107B SLC9A1 HSPH1 PDE7A NEK1 PLEKHA6 SUGT1 EYA1 EZH2

Decreased expression (100):
FN1, NRG1, GAPDH, CYP1B1, PTGS2, HMGA2, PTMA, TMSB10, TMEM156, ITGA1, NAMPT, IFI27, SQSTM1, MT2A, OSMR, HLA-B, ASPH, GLIS3, DCBLD2, SYT1, NRP1, FTL, TMSB4X, SOX4, ITGA2,
S100A6, VCL, RAI14, ABCA1, VIM, EXT1, HIF1A, CDH11, PRRC2C, B2M, MYH9, KLHL5, RUNX2, HIPK2, ETV1, KCNQ5, NTN4, GPCPD1, CANX, AKAP12, TFPI, TPT1, MAP1B, YWHAZ, STC2,
TPI1, ETV6, PKM, SMURF2, ZC3HAV1, ZMYND8, ACTG1, B4GALT5, RNF213, NUCKS1, LOC102724023, SMOX, EFNA5, IFI16, AHR, STAT1, RRBP1, ZBTB20, H1-0, ENO1, TSC22D1, SFTPA2, AOPEP, HPCAL1, ENO2,
LOC112694756, MKI67, MX2, AHNAK, HLA-A, PDE4D, CALR, CD44, FOXP1, ZFP36L1, CTSB, RAB31, PLCB1, AHNAK2, CAPN2, DNAH5, WWTR1, HSPA5, HSP90B1, ITGA3, TMEM165, TPM4, SSH1, RTN4, ARPC2
